Gene set: IKBKG
Species: Homo sapiens
Database: Harmonizome dataset LINCS L1000 CMAP CRISPR Knockout Consensus Signatures
Description: inhibitor of kappa light polypeptide gene enhancer in B-cells, kinase gamma. This gene encodes the regulatory subunit of the inhibitor of kappaB kinase (IKK) complex, which activates NF-kappaB resulting in activation of genes involved in inflammation, immunity, cell survival, and other pathways. Mutations in this gene result in incontinentia pigmenti, hypohidrotic ectodermal dysplasia, and several other types of immunodeficiencies. Multiple transcript variants encoding different isoforms have been found for this gene. A pseudogene highly similar to this locus is located in an adjacent region of the X chromosome. [provided by RefSeq, Aug 2011] (NCBI Entrez Gene Database, 8517)
Link: https://ncbi.nlm.nih.gov/gene/8517
Set type: gene perturbation
Association: gene-gene associations by differential expression of gene A following perturbation of gene B
Measurement: gene expression by L1000 assay

Increased expression (250):
COQ8A, IKZF1, AKR1C3, AOC1, PAK1, ENPP2, RB1, KDM5D, EIF1AY, RPS4Y1, SELENOP, PLA2G2A, LGR5, CD200, FHL1, OXA1L, EPHB2, DCK, KLK11, SLC2A5, H2AC25, SLC3A1, KLK10, SPON1, IL13RA2,
TGFBR2, GATA6, SLC15A2, DDX3Y, NPR3, ZFP36L2, BCAT2, PGF, TSPAN7, PLOD2, ALDH1A1, YWHAH, PLAGL1, FAM30A, EGR1, PFKP, HOXB6, TCTA, LOX, GAB2, CXCL1, CCN3, TXNIP, SLC39A14, STMN2,
CALB1, CASP2, SELL, MFAP5, TCF12, MMP3, PTPRG, RCBTB2, IMPA2, ST6GAL1, ADM, SLC6A15, USP9Y, B4GALT6, MECOM, SLC7A8, REG3A, GPX3, COL4A2, SORBS1, AGTR1, FOXN3, GPA33, PROM1, H1-2,
ME3, KHDRBS3, CCN2, DNTT, PTH2R, NOX1, MDFIC, AOX1, TCF4, C1QTNF3, F2RL1, RHOB, NDFIP1, EHBP1, TWIST1, DEPTOR, PIP5K1B, GEM, AREG, TNNT1, CDH17, BCL3, TFF3, CXCL3, VIL1,
HPGDS, PIGR, TTN, MMP12, CD34, CLNS1A, PLVAP, ITGA6, ID4, EDNRB, TMSB15A, H1-10, MAB21L1, SLC16A1, AEBP1, SELE, KIF20A, TMEM176B, ADAM28, KIT, PTBP3, UVRAG, PLN, RAP1GAP2, BTBD3,
CMAHP, ALG8, MYO1B, GIPC2, OSBPL10, CEMIP, DACH1, QDPR, HDGFL3, UPF2, PGAM1, PTGER4, SLC46A3, HIGD2A, AAMDC, CALB2, ANKRD28, SORL1, NDRG1, STC1, VSNL1, NNT, NME4, NECTIN3, RIMS3,
MUC5B, ERAP2, GAS1, TMEM176A, MARCHF3, CEP68, ASS1, COL15A1, TIMP3, DLST, TMEM135, MAN1A1, YME1L1, COMP, SLC25A46, EGFL6, DPY19L2P2, GMPR2, EMP1, ARID1A, LGALS3BP, TCAF1, HSD11B2, HOXB7, POU4F1,
ATP10B, XPO1, LUC7L3, NT5DC2, CERS6, HTATIP2, LAMA4, RELB, RTN2, PELI2, STAM, RCAN1, ALDH1A2, CNTNAP2, PRC1, NARS2, TPM2, WFDC2, GOLIM4, GMDS, TSPAN6, GNE, SNHG32, EFEMP1, TSPAN8,
ADD2, APEX1, SHLD2, SERPINB2, PUF60, HSPA2, H2BC5, GUCY1B1, CCNB1IP1, MYO1D, STATH, RAD23A, ARHGAP44, ACKR3, ITIH5, HLA-DMA, RASA4, DEPP1, SLC26A3, BTG2, THSD7A, PCOLCE, RTP4, ACE2, HDAC9,
COL18A1, PRMT5, ATP8B4, TMEM70, BCL11A, RFX7, PFKM, GUCY2C, SINHCAF, SLC25A13, SPOCK1, IVNS1ABP, ANK2, ANTXR1, MEST, H1-0, RAD23B, EMX2, CASP10, CSRP2, CDX1, CLIC5, PCP4, HTRA2, PDHX

Decreased expression (249):
S100P, HOPX, STAP2, NTRK2, SRGN, AQP3, AMIGO2, TLCD3A, XIC, NIBAN1, RGS1, CD52, SLPI, MAGEA3, S100A9, FTH1, MICAL2, ISG15, FN1, TFPI2, RASSF2, IKBKE, KRT7, PPP1R3C, GPNMB,
LIMCH1, CLC, TOR1A, CRISP3, S100A8, SAT1, VAMP8, MS4A3, S100A11, TYROBP, GNG11, TMEM45A, MCUB, ZFP36L1, TRIB3, CSTA, TACSTD2, CCL5, PLBD1, MLPH, MYL1, ECHDC2, PLEKHM1, CLEC11A, ARHGDIB,
CTSG, PLAAT3, CD9, KRT18, C1orf54, PACSIN3, CDH1, KRT17, XPNPEP1, FZD2, MMP9, EMP3, TUBA1A, ABHD6, KDSR, SDC4, MYO6, KRT19, PTN, SERPINA1, HPGD, MAFB, CYB5R2, RAMP1, INAVA,
ITM2A, SLC1A1, SPCS3, KYNU, NAV3, LYZ, ICAM2, GLIPR1, PAPSS2, RFTN1, HAL, MANF, GSDME, ABHD4, ITGAV, WIF1, GABRP, NPY1R, MIR22HG, CMTM6, DLD, GFOD3P, CNIH4, GSTM3, PLAAT4,
MGP, PPP1R16B, HEY1, YTHDF1, SFTPA2, CYP4B1, FZD10, PAMR1, STT3A, GMFG, CES1, CYBB, KDM6A, CPB1, CYP1B1, ADAT1, DEGS1, CSRP1, PRG2, MOXD1, ANXA10, FGF1, DEFA4, TCIM, WWP2,
MREG, MBL2, ABCA5, CST6, DNAJB9, MFAP3L, CENPBD2P, ATG101, TNFAIP3, ZNF175, HYOU1, BET1, SMOX, PERP, LYPD1, STEAP3, SFRP4, ZIC1, ESR1, SCPEP1, KRT15, PIP, BARD1, MATN2, ANO1,
NVL, PRR13, CEBPD, LOXL2, HOMER1, RAB25, GPR137B, ELANE, ALOX5, GNAS, CXCL14, TNIK, GLTP, RER1, GALNT7, ANKRD11, PLEKHA5, GOLGA8A, NKX2-2, BIRC2, CHI3L1, FICD, C3, ATP8B1, QPCT,
CLEC7A, CHI3L2, CHP1, CRELD2, MTFR1, KRT8, IRS2, ZNF512B, CFD, PTPRE, ADAM8, PIP4K2A, COL6A3, ATF3, PPIB, KMO, SFTPB, TEX30, GLRX2, WASHC4, VNN1, NACC2, GOLT1B, CD3D, SLC24A3,
IL17RB, DLG5, BCL2L1, MSMO1, SLC2A3, UTP14A, LRRC17, CHMP4A, CHMP6, ATP2B1, HSPA8, PRKACB, IFI30, TALDO1, BID, IL1RN, SLC7A11, SLC7A7, TUBA4A, CHMP2A, CKAP4, PEG3, LGALS1, PSMD2, SLC25A37,
S100A12, PLIN3, NEIL1, LONP2, IL2RB, AZU1, CMPK1, TSPAN5, EDEM1, CAMP, SIDT2, CRYM, CYB5R1, ROBO1, KLRB1, TMEM87A, PHLDA3, HAT1, GALNT1, NOSIP, AHR, HERPUD1, NUTF2, RAB5IF
